# GLYAT

Organism: Homo sapiens
Source: Harmonizome dataset LINCS L1000 CMAP CRISPR Knockout Consensus Signatures
Set type: gene perturbation
Association: gene-gene associations by differential expression of gene A following perturbation of gene B
Measurement: gene expression by L1000 assay

glycine-N-acyltransferase. The glycine-N-acyltransferase protein conjugates glycine with acyl-CoA substrates in the mitochondria. The protein is thought to be important in the detoxification of endogenous and xenobiotic acyl-CoA's. Two transcript variants encoding different isoforms have been found for this gene. [provided by RefSeq, Jul 2008] (NCBI Entrez Gene Database, 10249)

Increased expression (250):
FCGBP, CXCL8, PEG10, GNAS, COL6A1, SRGN, BLTP2, ZNF395, NBPF10, MAPKAPK5, ACAA2, SCG5, DNAJC12, CHKB, PDE9A, COL1A2, ZSCAN18, EFHD1, ATF3, MMP9, ZNF415, FEZ2, GRB7, MUC2, COL6A2,
TRPS1, CHGB, HLTF, CXCL1, TNFAIP3, SGCE, VCAM1, MICAL2, S100A11, LGALS2, POSTN, SLC25A13, DSP, CLCA1, NDRG1, COG2, PLAT, BGN, ASNS, PTP4A1, CAPG, VEGFA, ITM2C, CX3CL1, BEX4,
NCALD, RGS16, PDE8A, JAG1, NEK3, ODC1, MAGEA3, MLF1, MMD, MYO1D, HS2ST1, CEP15, BPGM, DENND1B, ESD, REG1A, FGFR3, PDE1A, LPXN, DOCK1, RGS2, HAT1, TOX, PDCD10, PGAP3,
DCP2, TMEM106C, SERPINI1, IL1R1, CCDC68, CRYL1, TFRC, DEFB1, MAL, SMARCA1, LEFTY1, ISYNA1, CD34, DLK1, XPNPEP1, DICER1, P2RX5, MXRA7, CHI3L1, LGALS3, UCHL3, PCP4, FN1, CTSZ, HSD11B2,
ACTA2, ARHGEF40, COL6A3, PPP1CB, TMEM267, MAP9, TGFB2, TTC3, PLCB1, PTPRD, TRAF4, DYNLT3, ADAMTS1, SELENBP1, TGFBI, RHOBTB1, ZNF331, LGALS1, FAM168B, GNG11, ZC2HC1A, PRKD3, TMEM184B, AGAP1, TTLL1,
ID3, ATP5PB, ACOT7, LCN2, PI3, ESM1, CHI3L2, CD3D, MAOA, GSTM3, PSMF1, TAGLN3, CEBPA, INHBB, MYCN, WT1, CAMK2N1, IGFBP5, MTMR2, ATP9A, SDC2, CTNND1, MUC5B, OGDHL, SMAD7,
KLF5, SH3TC1, EEF1E1, HAS2, ITGAE, CDH11, KCTD12, REEP5, DYNC1I1, CIAPIN1, FHOD1, GLO1, C1orf54, NUSAP1, RANBP9, PCYOX1L, CYFIP2, TRIB3, ARMCX2, LAMP5, SPRY4, CPE, EFHC1, PAPSS2, MAGEA10,
SLC4A4, PCDH9, CLDN3, CEP57, SEC23A, PPP1R13B, IQCE, GALNT3, SNAP25, POLDIP2, INHBA, CMC2, ABAT, CD22, SIRT3, PPP1R16B, EVI5, GALC, MYL12B, RUFY2, PEG3, CLEC11A, PDGFRA, TMEM131, USP36,
HLA-DMB, REG3A, LZTS3, CIB2, CCNA2, KLK1, SATB2, LTB, SMYD3, DLX2, ECI2, RAB33A, CASD1, QPCT, ADK, CRY1, NUDT11, FAM162A, H2BC21, EMP1, TBC1D31, CFAP298, RGS10, DDAH2, MREG,
DLX5, MAP1S, PLXNB2, DEGS1, ALDH2, TNFAIP1, KRT19, TMEM168, GFAP, ITGAV, GULP1, SST, BBOF1, PLEKHB2, PITX3, AKAP9, CEP70, SMURF1, NDUFV2, RNF5, ACSM3, IFT20, RFNG, NME5, VTCN1

Decreased expression (249):
DNAJA3 EIF5A HPGD MYBPC1 CHRDL1 TNNC1 ACTA1 FABP4 PRR7 AZGP1 TTN MYL2 CAV1 ADH1B KLHL41 IFI44L ORC1 CRK KANK1 COQ8A ACSL1 CYB5A CYP4B1 STOM LGALS13
MYL1 LGALS3BP CKM DCN TRIM14 MYH2 DAPK1 CSRP3 MX2 PLN GPX3 ALOX15B ACTC1 SFRP1 MYOT PLPP2 CFD AMH TPM3 TNNI2 IFIT3 TNNC2 CAV2 IGF1 HERC5
ZNF589 ETS2 ACTN2 RYR1 DIPK1A SFRP4 ISG15 ADIPOQ MX1 SORBS1 SLC27A2 DES AKR1C3 AKR1C1 JCHAIN IFIT1 OGN CTSH HSPB8 OXTR NPY1R GPRC5B ENO3 SLC15A2 GBP1
HSD17B2 SLC16A1 SPTBN1 CFH NLGN4X TFAP2C C1R ATP2A1 OAS3 LCP1 BMAL2 TSPAN13 RBM47 MME SRSF1 EEF1A2 AK4 ABHD6 SERPINB9 RSAD2 MB AKR1C2 LUM IRS2 HEATR1
COCH CASP10 PCSK5 USP7 PPL APOD RGL1 PPARG PRTN3 CHP1 TNFSF10 NSDHL GAS1 MYL11 CCL5 SMPX YBX3 TNNI1 ELANE PSAP MEF2C MYBPC2 OPHN1 SERPINB5 ANOS1
SLN CXCL9 STK26 GABRP UBE2G2 CTSG LY6E CXCL12 DPYSL3 HERC6 IL18 FXYD1 MYOZ2 PYCARD AOC3 RRAGD YWHAE FADS1 NFE2L3 GANAB ITGA7 CA3 PLA2G2A COPS7A CXCL10
EREG PYGM PPP1R1A MAGT1 TGFBR3 CHST15 IGF2BP3 CHSY1 PGC MBL2 PCMTD2 EIF2S3 TRIM16 SERPINE2 ACTB NR2F2 RAD23B TENT5A PALMD CLC DDIT4 MS4A4A NANOG IDO1 MED6
TSPAN8 SERPINB3 HOPX SERPINB4 TNFAIP6 SERF2 ADGRG2 ITGA6 LYST C1S MYOZ1 FIS1 ARG1 MYH1 CASQ2 GSTP1 HMGCS2 KIF14 IFI16 PSTPIP2 DRAM1 PPID PLIN1 SHMT1 SORD
MYH7 MIA KCNK1 AKAP8L MCTP1 P4HB TBC1D9 CILP SERPINF1 MYH6 LDB3 EDNRB SRD5A1 H2BC5 MYO1C TRDN CCL8 AMMECR1 MYOM2 CYP2C18 CASQ1 SLC35E3 TDRD7 DUSP6 FSCN1
ABHD17B ARPP19 HNRNPH1 C1orf56 CALCA SLPI IL33 ISG20 TMOD3 PTP4A3 MKNK2 SCGB1A1 MPZL2 UBE2L6 PLAAT3 PTPRZ1 AMPD1 FHL1 PLSCR1 DGLUCY GYPC RDX PHC1 TMPRSS11E

Link: https://ncbi.nlm.nih.gov/gene/10249
